BRD-K71155312
Homo sapiens, Harmonizome dataset LINCS L1000 CMAP Chemical Perturbation Consensus Signatures

Set type: small molecule perturbation
Association: gene-small molecule associations by differential expression of gene following small molecule perturbation
Measurement: gene expression by L1000 assay

Increased expression (46):
- SPDEF (SAM pointed domain containing ETS transcription factor)
- ETV1 (ETS variant transcription factor 1)
- PAICS (phosphoribosylaminoimidazole carboxylase and phosphoribosylaminoimidazolesuccinocarboxamide synthase)
- SGK1 (serum/glucocorticoid regulated kinase 1)
- LINC00574 (long independently transcribed non-coding RNA 574)
- TMEM8B (transmembrane protein 8B)
- MT1X (metallothionein 1X)
- NECAB2 (N-terminal EF-hand calcium binding protein 2)
- BEX4 (brain expressed X-linked 4)
- SIK1 (salt inducible kinase 1)
- KDELR2 (KDEL endoplasmic reticulum protein retention receptor 2)
- ADAM30 (ADAM metallopeptidase domain 30)
- PDXDC1 (pyridoxal dependent decarboxylase domain containing 1)
- PHF1 (PHD finger protein 1)
- IL22 (interleukin 22)
- DRAP1 (DR1 associated protein 1)
- NACA (nascent polypeptide associated complex subunit alpha)
- CSF2 (colony stimulating factor 2)
- PTCH2 (patched 2)
- GPR37L1 (G protein-coupled receptor 37 like 1)
- GNMT (glycine N-methyltransferase)
- ACR (acrosin)
- JPH3 (junctophilin 3)
- SRY (sex determining region Y)
- NBR1 (NBR1 autophagy cargo receptor)
- CCN5 (cellular communication network factor 5)
- SOX10 (SRY-box transcription factor 10)
- CHRM4 (cholinergic receptor muscarinic 4)
- EYA2 (EYA transcriptional coactivator and phosphatase 2)
- CACNA1I (calcium voltage-gated channel subunit alpha1 I)
- INPP5B (inositol polyphosphate-5-phosphatase B)
- ZPBP (zona pellucida binding protein)
- POLR2B (RNA polymerase II subunit B)
- IL6R (interleukin 6 receptor)
- TFAP2C (transcription factor AP-2 gamma)
- TNPO1 (transportin 1)
- NR5A1 (nuclear receptor subfamily 5 group A member 1)
- DCT (dopachrome tautomerase)
- CPN1 (carboxypeptidase N subunit 1)
- CBX7 (chromobox 7)
- NRSN2 (neurensin 2)
- FSTL4 (follistatin like 4)
- PRMT8 (protein arginine methyltransferase 8)
- INHA (inhibin subunit alpha)
- XIAP (X-linked inhibitor of apoptosis)
- CTAG2 (cancer/testis antigen 2)

Decreased expression (43):
- TLR4 (toll like receptor 4)
- SUZ12 (SUZ12 polycomb repressive complex 2 subunit)
- TBP (TATA-box binding protein)
- RUVBL1 (RuvB like AAA ATPase 1)
- TCFL5 (transcription factor like 5)
- BLNK (B cell linker)
- IL18 (interleukin 18)
- HOXB9 (homeobox B9)
- PIK3C2B (phosphatidylinositol-4-phosphate 3-kinase catalytic subunit type 2 beta)
- CLCN5 (Cl-/H+ antiporter 5)
- UBA5 (ubiquitin like modifier activating enzyme 5)
- SPR (sepiapterin reductase)
- ATP11A (ATPase phospholipid transporting 11A)
- SULT1C2 (sulfotransferase family 1C member 2)
- TMLHE (trimethyllysine hydroxylase, epsilon)
- PIK3CG (phosphatidylinositol-4,5-bisphosphate 3-kinase catalytic subunit gamma)
- HEPH (hephaestin)
- ACAA2 (acetyl-CoA acyltransferase 2)
- PLCG2 (phospholipase C gamma 2)
- VPREB3 (V-set pre-B cell surrogate light chain 3)
- DDX52 (DExD-box helicase 52)
- GEMIN8 (gem nuclear organelle associated protein 8)
- LDAH (lipid droplet associated hydrolase)
- OLR1 (oxidized low density lipoprotein receptor 1)
- IMPA2 (inositol monophosphatase 2)
- P2RY1 (purinergic receptor P2Y1)
- EMILIN2 (elastin microfibril interfacer 2)
- GNPAT (glyceronephosphate O-acyltransferase)
- TP53BP1 (tumor protein p53 binding protein 1)
- PDCD2 (programmed cell death 2)
- TEFM (transcription elongation factor, mitochondrial)
- PCCA (propionyl-CoA carboxylase subunit alpha)
- NR2F6 (nuclear receptor subfamily 2 group F member 6)
- POU4F1 (POU class 4 homeobox 1)
- ELAVL2 (ELAV like RNA binding protein 2)
- TOP2B (DNA topoisomerase II beta)
- LAIR1 (leukocyte associated immunoglobulin like receptor 1)
- ZSCAN31 (zinc finger and SCAN domain containing 31)
- FA2H (fatty acid 2-hydroxylase)
- C3AR1 (complement C3a receptor 1)
- CCDC6 (coiled-coil domain containing 6)
- WASHC5 (WASH complex subunit 5)
- TMSB10 (thymosin beta 10)
